Organism: Homo sapiens
Source: Enrichr library LINCS L1000 Chem Pert
Set type: genes differentially expressed after treatment with a drug or compound
Resource: https://clue.io/

Up-regulated or higher (15):
L1CAM EHMT1 ARHGAP25 NOX5 IDUA CRB1 GAPDH CEP68 ATP6V1C1 CCL5 FAM120A KAT8 ITGA6 AMDHD2 DOCK6

Down-regulated or lower (6):
AKT1, ARTN, ATP8B2, AURKA, CDKN2D, ERG

Gene set: CPC006 HCC515 24H-pifithrin- a hydrobromide-69.83
